Organism: Mus musculus
Source: Enrichr library Aging Perturbations from GEO
Set type: genes differentially expressed between older and younger samples
Resource: http://www.ncbi.nlm.nih.gov/geo/

Up-regulated or higher (392):
Selenof, Prdx3, Tmsb10, Ppp2cb, Ifitm2, 2210419D22Rik, Tmem181c-ps, Mvp, Ly6a, Cx3cr1, Klf7, Myh9, Serf2, Cct6a, Oaz1-ps, Rhob, Vim, Coxfa4l3, Man2a1, Suz12, Septin11, Phlda1, Cox4i1, Klhdc2, Xdh,
Hsd17b4, Aebp1, Ppp1r18, Ppid, Ccl8, Ptms, Ndufa7, Lgals3bp, Uba5, Ostc, Strap, Rnaset2b, Ufc1, Lrig1, 1110038B12Rik, Plgrkt, Puf60, Morf4l2, mt-Nd4, Ostf1, Glrx, Cfp, Myadm, Gpx1, Ndfip1,
Fcgrt, Mrps34, Rpl13a, Myl6, Ppp4c, Atp6v0e, Junb, Btf3, Calm3, Etf1, Dbi, Gsto1, Lamp1, Abhd16a, Prelid3b, Gm6988, Hnrnpm, Hnrnpl, Isy1, Psmd1, Zbtb7a, Trio, Atp5mg, Lrp10, Serpinf1,
Tceal9, Ryk, Sqstm1, H3f3b, Coro1c, Xbp1, Higd2a, Oxct1, Igfbp5, Hint1, Get3, H2-D1, Sec13, Ubb, Klf2, Fn1, Rpl39, Phb2, Crtap, Zfp36, Cd9, Cops6, Socs3, Sod2, Cyba,
Txnl4a, Pcbp2, Tpm4, Mrc1, Rab28, Ndufv3, Casp1, F13a1, Mrpl42, H2bc7, Lgmn, Ly6c1, Trappc1, Hmgb2, Rps26, Pdap1, Ext1, Osr2, Fen1, Senp3, Commd3, H1f2, Spp1, Med10, Hexa,
Slc6a6, Utp11, Il11ra1, Mrpl53, C1qa, Ndufa9, Hmgn3, Prkacb, Rpl36a, Rpl36al, Irf2bpl, Smdt1, Trim8, Rras, Ppif, Acot13, Iars2, Cdk2ap2, Eif4a3, Psmd4, Slc19a2, Ndufa12, Htra1, Pfn1, Gtpbp4, Guk1,
Ndufb6, Ccl2, Vdac1, Cd74, Cox6a1, Pcolce, Hacd3, Ssr2, Hsp90ab1, Hspa8, Pdia4, Pcbp1, Tbcel, Sparc, Atp5po, Bag1, Cox6b1, Apoe, Osbpl9, Khdrbs1, Tspo, Bst2, Gm10145, Anapc16, Emc10,
Laptm4a, Tpm1, Serp1, Farsb, Zbtb35, Sh3bgrl3, Fndc3b, Ndufa10, Fosb, H2-Eb1, Ubl5, Atp6ap1, Scara3, Ccl12, Galk1, Rab8b, Ap3d1, Plac1, Uaca, Ptn, Cox7a2l, Dpysl3, Sif1, Rpl27a, Mrps6,
Fcgr4, Supt16, Trim28, Psmb4, Aprt, Gstp1, Exosc1, Cxcl1, Ifitm3, Ndufa6, Bri3, Fcrl2, Bgn, Tbc1d20, Cul3, Rpl12, Colgalt1, Bloc1s1, Arpc3, S100a6, Tufm, Itm2b, Map2k3, Spcs1, Bnc1,
Dcakd, Coxfa4, C1qc, Mrpl33, Hibadh, Nop56, Rps5, Etfa, Cox5a, Dennd2a, Slc35b3, Ppp2ca, Ndufs3, Mmp14, Wbp2, Nop58, Tmem39a, Idh1, Rps13, AW549877, Zmynd8, Eif5a, Sf3b2, Pdia3, Adipor1,
Tbcb, Mxra8, Gm10052, Igfbp4, Hmgn1, Cct4, Rpl26, Cst3, Dtnbp1, Cyc1, Sms-ps, Zfp91, Clptm1l, Yipf3, Ppp1ca, Lama5, Nmt1, Sgk1, Fscn1, Rnf44, Arhgdib, Dusp7, Emp1, Ank, Cox5b,
Arln, Ranbp1, Klf6, Psmb1, Slamf9, Psmb7, B2m, H2-Ab1, Copb2, Gnptg, Lum, Ppib, Psap, Atp1b3, C1qb, Uqcrh, Il33, Septin2, Ube2l3, Gabarap, Rpl22, Ywhah, Atxn2, Tubb4b, Hypk,
Fcer1g, Imp3, Lamtor4, Use1, Cxcl9, Cetn3, Ndufa11, Tenm4, Mmp2, Zyx, Emp3, Mmadhc, Tbca, Rpl31, Eef2, 1810055G02Rik, Tmbim6, Tmem208, Papss1, Fntb, Col1a1, Psme1, Fkbp1a, Nudt16, D030056L22Rik,
Mrps33, Man2b1, Psma4, Egr1, Banf1, Cbfb, S100a11, Rbx1, Capns1, Nid1, Matr3, Amotl1, H2ac15, Cavin2, Nav1, Ptk2, Nrp1, Ndufa8, Cd47, Tmem88, Sumo2, Timm17a, Cstb, H2ax, Rpl27,
Ndufa1, Apeh, Vdac3, Ncstn, Eif5, Mmp3, Psma7, Zfp512b, Hnrnpc, Akr1a1, Pcgf1, Ctnna1, Fos, Flnc, Ccl7, Hspg2, Gspt1, Rpl34, Dars1, Dusp1, Ubg, Rps6, Washc4, Plekhm2, Gadd45a,
Copa, Tmem59, Psmb10, H2ac12, Aamp, Ppm1a, Ubb-ps, Mrpl36, Morf4l1, Ly6e, Pcyox1, Nfkbiz, Calu, D8Ertd738e, Txndc5, Snrpd2

Down-regulated or lower (208):
Acta1, Actb, Actn1, Alas2, Aldh2, Aldoa, Anapc5, Ankrd1, Anxa2, Arl1, Arl8a, Arpc2, Atp1a1, Atp2a1, Atp5f1b, Atp5if1, Atp5mc3, Atp5mf, Bcas2, Bnip3l, Btg1, Capg, Cav1, Cbx6, Ccn2,
Ccnd1, Cd81, Cdk5rap3, Cebpb, Cldn5, Col16a1, Col3a1, Col4a1, Cox6c, Ctsb, Cuedc2, Cyb5b, Cytip, Dazap2, Dcun1d5, Dnajb1, Dpagt1, Edf1, Eef1a1, Eef1b2, Eef1g, Eif1, Eif3i, Eif3l, Eif4a1,
Eif4h, Eno1, Erdr1x, Erh, Errfi1, F2r, Fra10ac1, Fth1, Gab1, Gapdh, Gja1, Glrx5, Gm10029, Gm4832, Gm6548, Gnai2, Gnb2, Gpi1, Grhpr, H19, H2ac10, H2ac20, Hba-a1, Hbb-bs, Hbb-bt,
Hilpda, HIST1H2AP, Hmga1, Hnrnpab, Hp1bp3, Hsd17b10, Hsd17b8, Hsp90b1, Hsph1, Idh2, Ier3, Igfbp3, Jpt1, Kdm1a, Klf9, Krt8, Ldha, Lgals1, Lgals3, Lsm4, Lypla2, Lyz1, Maged1, Mbnl2, Mcl1,
Mfge8, Mrpl52, Mrps17, Mrps30, mt-Atp6, mt-Co2, mt-Cytb, mt-Nd1, Mt1, Myl1, Neat1, Nenf, Niban2, Noc2l, Nop53, Npm1, Npm3-ps1, Nsa2, Nudt4, Odc1, P4hb, Park7, Pfdn5, Pim3, Pla2g7,
Polr2l, Ppia, Prnp, Psmd13, Pttg1ip, Pvalb, Rab5c, Retnlg, Rgcc, Rn18s, Rnpepl1, Rnu6, Rpl18a, Rpl19, Rpl29, Rpl3, Rpl32, Rpl35, Rpl37, Rpl41, Rpl7a, Rpl9, Rplp1, Rpn2, Rps10,
Rps11, Rps12, Rps12-ps24, Rps16, Rps21, Rps24, Rps29, Rps3a1, Rps4x, Rps8, S100a10, S100a4, S100a8, S100a9, Sap30, Scd1, Sdc2, Sec63, Selenoh, Sem1, Serinc1, Siva1, Slc25a5, Slc2a1, Smad3,
Smarcd2, Snrpd3, Sox9, Sppl2b, Srp14, Stc1, Surf4, Taf10, Tax1bp1, Thap12, Thoc7, Timm8a1, Tmem109, Tmem200b, Tmem259, Tmem50a, Tnnc2, Tnni2, Tpi1, Tuba1b, Ube2o, Uba52, Uhrf1, Vapa, Vasn,
Vcl, Wbp1l, Xtbd1, Ybx1, Ywhab, Ywhaz, Zcchc24, Zeb1os1

Gene set: Mouse tumor tissue 143 days vs 551 days GSE45606 aging:236
Study: GSE45606
